Dopamine
Homo sapiens, Harmonizome dataset DeepCoverMOA Drug Mechanisms of Action

Catechol in which the hydrogen at position 4 is substituted by a 2-aminoethyl group. (Chemical Entities of Biological Interest Ontology, CHEBI_18243)

Link: https://pubchem.ncbi.nlm.nih.gov/compound/681
Set type: drug perturbation
Association: gene-small molecule associations by differential expression of gene following small molecule perturbation
Measurement: protein expression by mass spectrometry

High expression (99):
- SLC41A3 (solute carrier family 41 member 3)
- HMOX1 (heme oxygenase 1)
- RPL36AL (ribosomal protein L36a like)
- KMT2B (lysine methyltransferase 2B)
- KLHL23 (kelch like family member 23)
- PFKFB1 (6-phosphofructo-2-kinase/fructose-2,6-biphosphatase 1)
- MISP3 (MISP family member 3)
- ARHGEF3 (Rho guanine nucleotide exchange factor 3)
- PRDX1 (peroxiredoxin 1)
- DUSP22 (dual specificity phosphatase 22)
- DSTYK (dual serine/threonine and tyrosine protein kinase)
- RNF17 (ring finger protein 17)
- PLEKHA6 (pleckstrin homology domain containing A6)
- LRP1 (LDL receptor related protein 1)
- KDM5C (lysine demethylase 5C)
- CHCHD4 (coiled-coil-helix-coiled-coil-helix domain containing 4)
- KDM3A (lysine demethylase 3A)
- SDR16C5 (short chain dehydrogenase/reductase family 16C member 5)
- MED30 (mediator complex subunit 30)
- ADCY10 (adenylate cyclase 10)
- CEMIP (cell migration inducing hyaluronidase 1)
- RPL18A (ribosomal protein L18a)
- TNFRSF21 (TNF receptor superfamily member 21)
- KDM5B (lysine demethylase 5B)
- ACVR1B (activin A receptor type 1B)
- ZNF483 (zinc finger protein 483)
- PFKFB4 (6-phosphofructo-2-kinase/fructose-2,6-biphosphatase 4)
- ZNF395 (zinc finger protein 395)
- MIEN1 (migration and invasion enhancer 1)
- KDM5D (lysine demethylase 5D)
- CCT7 (chaperonin containing TCP1 subunit 7)
- ETV6 (ETS variant transcription factor 6)
- KDM4B (lysine demethylase 4B)
- SLC25A37 (solute carrier family 25 member 37)
- BCL9 (BCL9 transcription coactivator)
- ZNF503 (zinc finger protein 503)
- IFI30 (IFI30 lysosomal thiol reductase)
- B4GALNT1 (beta-1,4-N-acetyl-galactosaminyltransferase 1)
- FAM177A1 (family with sequence similarity 177 member A1)
- ANP32A (acidic nuclear phosphoprotein 32 family member A)
- SASH1 (SAM and SH3 domain containing 1)
- CAPZB (capping actin protein of muscle Z-line subunit beta)
- SCNN1A (sodium channel epithelial 1 subunit alpha)
- RPL3L (ribosomal protein L3 like)
- SLC2A4RG (SLC2A4 regulator)
- SPC24 (SPC24 component of NDC80 kinetochore complex)
- GCLM (glutamate-cysteine ligase modifier subunit)
- EIF4A3 (eukaryotic translation initiation factor 4A3)
- RPS19 (ribosomal protein S19)
- STMN2 (stathmin 2)
- VSNL1 (visinin like 1)
- PREX1 (phosphatidylinositol-3,4,5-trisphosphate dependent Rac exchange factor 1)
- CLCN6 (Cl-/H+ antiporter 6)
- OSTF1 (osteoclast stimulating factor 1)
- GPRC5C (G protein-coupled receptor class C group 5 member C)
- EEIG2 (EEIG family member 2)
- TPM2 (tropomyosin 2)
- TAF15 (TATA-box binding protein associated factor 15)
- LRRC59 (leucine rich repeat containing 59)
- FOXO1 (forkhead box O1)
- RNF123 (ring finger protein 123)
- CNTNAP4 (contactin associated protein family member 4)
- CALM2 (calmodulin 2)
- SOD1 (superoxide dismutase 1)
- MT1X (metallothionein 1X)
- TRIM7 (tripartite motif containing 7)
- TPM4 (tropomyosin 4)
- RPL12 (ribosomal protein L12)
- RGS20 (regulator of G protein signaling 20)
- PEX12 (peroxisomal biogenesis factor 12)
- HPCAL4 (hippocalcin like 4)
- TPM1 (tropomyosin 1)
- CRTC1 (CREB regulated transcription coactivator 1)
- HGH1 (HGH1 cochaperone)
- LTBP1 (latent transforming growth factor beta binding protein 1)
- MXRA7 (matrix remodeling associated 7)
- FANCC (FA complementation group C)
- NUDT8 (nudix hydrolase 8)
- YAP1 (Yes1 associated transcriptional regulator)
- LMOD1 (leiomodin 1)
- APBA3 (amyloid beta precursor protein binding family A member 3)
- PLD3 (phospholipase D family member 3)
- CBY1 (chibby 1, beta catenin antagonist)
- MYOM2 (myomesin 2)
- ZNF714 (zinc finger protein 714)
- TSR2 (TSR2 ribosome maturation factor)
- FDX1 (ferredoxin 1)
- PTMA (prothymosin alpha)
- ADM (adrenomedullin)
- KCTD12 (potassium channel tetramerization domain containing 12)
- ENO1 (enolase 1)
- HMBOX1 (homeobox containing 1)
- TENT5A (terminal nucleotidyltransferase 5A)
- B2M (beta-2-microglobulin)
- SH3PXD2A (SH3 and PX domains 2A)
- ALAS1 (5'-aminolevulinate synthase 1)
- S100PBP (S100P binding protein)
- H2AZ1 (H2A.Z variant histone 1)
- ALDOA (aldolase, fructose-bisphosphate A)

Low expression (100):
C7, HMCN1, MNX1, PIP, BACH1, DXO, CFAP410, DEPDC7, SYCP1, IER5, CD82, SPTA1, SLC43A2, CNTLN, MYBPC1, FN1, NR1D2, BTBD3, SLC6A9, PLD6, CCDC9B, APOB, CREB3L2, H2AC18, DNAL4,
TENT2, DOLK, PAH, TBC1D14, TMEM63C, MCPH1, SERPINB8, MFAP3, CNTRL, CNEP1R1, ITFG2, ATP8B1, AGPAT4, UBN1, JRK, CBR1, MMGT1, SIAH2, NRP1, FBXO17, KDELR3, NCOA1, ODC1, RNASE4, F8,
NTSR1, ABHD17C, L1RE1, TP53, PPP4R4, PRSS23, BRWD3, LENG9, CES2, DUSP5, UPP1, ADCY7, ENTPD7, KLHL15, CHAC1, PYGM, EEF2KMT, SLC43A3, RPL37, KLHL22, OPA3, PIP5K1C, COL14A1, LMX1B, AP4S1,
EIF4G1, ARHGEF19, SLC30A3, GJB3, ARHGEF4, ZNF581, TMEM208, JAK2, NFYA, DDX46, VMA22, RRAGC, PDSS1, PPARD, SERINC1, DNAJB9, ARSB, SEZ6L2, CRIP2, TNFRSF10A, HGFAC, ZNF444, MRPL34, LACC1, AGTRAP
